# Diabetes DOID-9351 mouse GSE31150 sample 805

Organism: Mus musculus
Source: Enrichr library Disease Perturbations from GEO
Set type: genes differentially expressed in disease samples or models against controls
Resource: http://www.ncbi.nlm.nih.gov/geo/

Up-regulated or higher (254):
Gm36723 Ggh Gm5891 Slc25a47 Hook2 Hgfac Zfp747l1 Sat1 Fcmr D430033H22Rik Pard3bos1 Muc1 Moxd2 Ly6m Tmem150b Dennd2b Hkdc1 S100a9 Lrig2 Reg3a Sox9 Upp1 Ddi2 2610319H10Rik Bdh2
Dmbt1 Chil3 Stat3 Tmc5 Cep43 Gvin1 Fads2 Nr0b2 Exph5 Stk40 Skap2 Zfp866 C4b Rgs9bp Irf9 Acox2 Mir1949 Reg3b Tmc6 Syne4 D2Ertd612e Lingo3 Folr1 BC094435 Dipk1a
Aph1c Lrg1 Gm527 Klc2 Ucp2 Odad4 LOC100039111 Erdr1x Gm7536 Upk1b F2 Best1 LOC100503297 Cdhr2 Rhou Tmem102 Arhgef26 Ap1s3 Ndrg1 Nrp1 Prl2c2 1810019D21Rik Naip2 Ttc23 Gm10482
4933431E20Rik Flot1 Gm15848 Chit1 Per1 Tmed11 Sox8 AI195381 Mapk13 D730050C22Rik Tm9sf5 Bmal2 Fam217b Reg3g Riiad1 Ifi30 AY036118 Hs6st1 Cpne8 Nfasc Oplah Iigp1 Mcl1 Lrfn3 Rela
1700010N08Rik Ddx3x Arl5b Ptger3 Zc2hc1b Xbp1 Aggf1 Tmem163 Serpinf2 Vtn Elf3 Slurp1 Lrrc75b Neat1 AI844685 Fxyd3 Hck Ctxn3 Mt1 Gm9222 Efr3b Thumpd1 Gpr137 Met Niban1
Mob3a AU014756 B4galt1 Or14j9 Itprid2 Eva1b Cfi Wsb1 Ifitm3 Tmprss4 Sult1c2 Abcc3 Litaf Enpp1 Tmc7 Serpina10 Pced1b Irf1 Socs3 Klf1 Napepld Cnr1 Trim24 Tnip1 Tgtp1
Rsph6a Tmem63c Smoc1 Dcst2 Mt2 Kcnq1 Khdrbs2 1500011B03Rik Gadd45g Micall1 Rcn3 Atp10d Saa3 Prr15l Lysmd3 Smim38 Tmem170 9530067D14Rik Cdc42ep1 Frmd6 Oxt GM19974 Hacl1 Wars1 Bglap2
Gzmm Ly6e Ttc39b Rint1 Reg3d Rnf38 Cnn3 Bbs9 Tnfrsf1a Sap30 Ankrd10 Tcp11l2 Morn5 Coxfa4l3 Zfp563 Itih4 Slc15a2 Krt16 Efna4 Camk2n1 Cish Fbxl20 C430003N24Rik Gm11190 Xist
Reg2 Sv2c Dync2i1 Csf2rb Rsph9 Ogfrl1 Junb GM20265 Degs1 S100a8 Klk1b24 Naprt D730045B01Rik Wdsub1 Irgm1 Magea6 Chdh Bcl3 Hspb6 Mad2l1bp Spag6 Fgl2 Clk1 Ggt1 Klc3
Oscp1 Capn5 Fgl1 4933402J07Rik Pop4 Apol7a Sostdc1 Rrs1 Tgm4 Slc30a1 Myo15b 1110059G02Rik Psg28 Hcn3 Nherf1 Myd88 Pigr Gm15085 Setmar D330040H18Rik Acot8 Tcl1b3 Lce3f Clpx Rundc3b
D230019N24Rik Slc36a1 C78148 Slc19a2

Down-regulated or lower (346):
1700122O11Rik, 1810007D17Rik, 1810053B23Rik, 2210418O10Rik, 2810455D13Rik, 3110009E18Rik, 4632427E13Rik, 4732496C06Rik, 4930442G15Rik, 4933406L23Rik, 5430421B17, 5830416I19Rik, 8030474K03Rik, A330001L22Rik, A430005L14Rik, AA408650, Ackr3, Acr, Adipoq, Adm2, Adrb2, Agt, Akr1c14, Aldh1a1, Angptl8,
Ankrd50, Anxa3, Aoc3, Apoa1, Arhgap11a, Arl4a, Armcx1, Arrdc3, Arxes2, Asb11, Aspn, Atg2a, Atp6v1a, Basp1, BB114814, BB144871, BB165335, BC034090, Bcat2, Bex1, Bex2, Bex4, Bhlhe22, Birc5, C1ra,
C3, Ca2, Ca3, Caap1, Cav1, Cavin2, Cbx4, Ccdc174, Ccl1, Ccna2, Ccnb2, Ccnd2, Ccng1, Cdc25b, Cdc6, Cdkn1a, Cdkn1c, Cdo1, Cfd, Cga, Chac1, Chek2, Chordc1, Cilp, Cks1b,
Cldn5, Clec14a, Clec4a3, Cmpk2, Col14a1, Col1a1, Col3a1, Col5a2, Crip2, Cry1, Cse1l, Cthrc1, Cyp2c50, Cyp4v3, Cytl1, D130051D11Rik, D530037H12Rik, Ddit3, Ddit4, Ddx3y, Depdc7, Dgat2, Dipk1b, Dpy19l4, Dusp1,
Ect2, Eda2r, Efemp1, Egfl8, Egr1, Eif2s3y, Eif4g1, Eln, Enoph1, Enpep, Errfi1, Etv5, F2r, F630007L15Rik, Fads6, Faim, Fam120c, Fam234a, Fam3c, Fam81a, Fat3, Fen1, Fgf21, Fndc1, Fos,
Foxred2, Fyn, G0s2, Gadd45a, Gale, Gask1b, Gc, Gfi1, Gm15821, Gm17748, Gm3579, Gmnn, Gopc, Gpc5, H2ac23, H2bc22, H2bc4, H2bc6, H4c11, H4c2, H4c3, Hat1, Hdlbp, Herpud1, Hsd17b12,
Hsp90b1, Hspa13, Hsph1, Hycc1, Ier2, Ifi204, Ifi211, Ifi27l2a, Ifrd1, Ift70b, Igkv6-23, Igkv8-30, Iglc2, Igsf5, Il33, Ints2, Islr, Itgam, Itih2, Itih5, Itpka, Jchain, Jun, Kcna5, Kcne3,
Kctd12, Kctd14, Klf10, Kpna3, Kpna4, Krt20, Lactb2, Lig1, LOC100504348, LOC100504949, Lpin1, Lpl, Mab21l3, Mad2l1, Map2k6, Mast3, Mat1a, Mcm4, Mcm5, Med27, Melk, Mettl28, Mid1ip1, Mki67, Morc2a,
Mpzl2, Mrps22, Mrps27, Mrps6, Msh6, Mtap, Mtrr, Mustn1, Myl9, Myrip, Naa20, Nanp, Nap1l3, Nfil3, Nkiras1, Noct, Myc, Nrep, Nt5dc2, Ogn, Padi3, Paip1, Papss1, Pars2, Pbk,
Pcna, Pcsk6, Pebp1, Penk, Phlda1, Phlda3, Pik3r1, Pkhd1, Pls1, Pnma8a, Poglut2, Pold2, Postn, Ppargc1a, Ppid, Ppp6r1, Prmt1, Prxl2b, Psat1, Ptf1a, Ptp4a1, Pyy, Qpct, Rab27b, Rab32,
Rap1gapos, Rasd1, Rdx, Reck, Reep6, Resp18, Rfc4, Rfwd3, Rgn, Rgs11, Rgs5, Rhoj, Ribc2, Rin2, Rpa3, Rrp12, Rsl1, Rsl1d1, S100a4, Scara3, Scd1, Scn4b, Scn7a, Scoc, Sdr9c7,
Sec14l4, Sec24d, Serinc1, Serpine2, Sfrp2, Sgk2, Sgo2a, Shisa2, Siral2, Slc25a13, Slc25a45, Slc39a10, Slc6a4, Slc7a3, Smad7, Smc4, Snhg1, Spdyaos, Spns2, Srebf1, Srsf1, St7, Stc2, Stmn1, Susd6,
Syvn1, Tagln, Tcea3, Me1, Tcim, Tdp2, Timm21, Tipin, Tmem178, Tmem35a, Tmem45a, Tmx1, Tomm40, Tox3, Tpgs2, Trib3, Tspan12, Tspan6, Tspyl4, Ttr, Tubb2b, Tubb5, Txnip, Ubap2, Ube2c,
Ube2t, Usp1, Usp33, Vegfb, Vim, Vip, Wtip, Xlr3b, Xlr4b, Xpnpep3, Rad51, Zfas1, Zfp36l1, Zfp61, Zfp750, Zfp862-ps, Zfp932, Zfp960, Zfyve21, Zmat3, Zmym1

Study: GSE31150
